# DC-50-QD52_1uM

Organism: Homo sapiens
Source: Harmonizome dataset NIBR DRUG-seq U2OS MoA Box Gene Expression Profiles
Set type: drug perturbation
Association: gene-drug perturbation associations by differential expression of gene following drug perturbation
Measurement: gene expression by RNA-seq

Dose=1uM, Cts-1027, MMP-14 (Membrane-Type Matrix Metalloproteinase 1) Inhibitors;MMP-12 (Macrophage Elastase) Inhibitors;MMP-13 (Collagenase 3) Inhibitors;MMP-9 (Gelatinase B) Inhibitors;MMP-3 (Stromelysin 1) Inhibitors;MMP-8 (Neutrophil Collagenase) Inhibitors;MMP-2 (Gelatinase A) Inhibitors targeting MMP14, MMP11, MMP15, MMP16, MMP17, MMP19, MMP23A, MMP20, MMP27, MMP28, MMP21 (Novartis, 3342298)

Increased expression (7):
CCT7, POLR2L, PHPT1, KRT17, RPS15, ABHD14B, RPL35

Decreased expression (24):
FUBP1 DNAJC7 RBBP6 MAP3K7 REEP4 DBF4 RAP1A RARG DZIP1 CMIP ITPRIP MGME1 SLC61A1 EP300 BORCS6 CENPU YBX3 VLDLR PER1 AKAP9 SIRAL2 SEC16A MMADHC TIGD6

Link: https://pubchem.ncbi.nlm.nih.gov/compound/3342298
